# LJP007 MCF7 24H-CGP-60474-1.11

Organism: Homo sapiens
Source: Enrichr library LINCS L1000 Chem Pert
Set type: genes differentially expressed after treatment with a drug or compound
Resource: https://clue.io/

Up-regulated or higher (145):
ABHD17A, ADD3, ADGRF5, ADH1B, AGPAT1, AHCYL1, AIDA, AKR1B1, ALDH1A3, ALDH5A1, AMFR, ANXA11, AOX1, ASPN, ASRGL1, ATP5F1D, BBLN, C1QTNF3, CALD1, CCN1, CCN2, CCND2, CFD, CHRDL1, CILP,
CKB, CLEC2B, COL11A1, COL5A2, CPM, CTSO, CXADR, DBN1, DDAH1, DEGS1, DKK3, DUSP1, ECM1, ENO1, ENSA, EPB41L3, EPCAM, EPHX1, ESR2, F2R, FAM149A, FBLN1, FHL1, FOSB, G0S2,
GALNT12, GNB5, GOLGA8B, GPM6A, GPX1, GSTA4, GSTM3, GSTP1, HCAR3, HEG1, HERC5, HLA-DQA1, IFI6, IFIT1, IFIT3, IFITM1, IFITM2, IFITM3, IFT57, IGFBP7, ISYNA1, ITGB5, LAMP3, LAPTM4B, LCN2,
LHFPL6, LRBA, MAOA, MEF2C, MEIS1, MEIS2, METRN, MN1, MX1, MYLK, NCAM1, NDN, NRGN, NRP1, OLFM4, PCK1, PDZK1IP1, PFKM, PGGHG, PLPP1, PLS3, PLVAP, POLR2E, POLR2L, PPP1R1A,
PRKACB, PRKAR2B, PROM1, PSAT1, PSPH, PTGS1, R3HDM4, RAB2A, REC8, REG1A, RGS4, RSAD2, RUBCNL, SAP18, SCD5, SCG2, SCNN1A, SEL1L3, SERPINB1, SERPING1, SFRP4, SOX11, SPARC, SPARCL1, SPINT2,
STC1, TCF4, TFPI2, TGFA, TKTL1, TM7SF2, TMSB15A, TNFSF10, UBE2E3, UCHL1, UQCR11, UQCRQ, VAMP7, VCAN, WNT4, WSB1, XAF1, XPNPEP1, ZMYM2, ZSCAN18

Down-regulated or lower (139):
ABCF3, AKR1C3, ARF6, ARL6IP1, ARMCX6, ATMIN, ATP1B1, AURKA, BAG3, BAMBI, BCL2A1, BTG1, C2CD5, C6orf62, CA12, CACYBP, CALML3, CALML5, CCNA2, CCNF, CD164, CD58, CDC20, CDC42EP4, CDK1,
CDK7, CDKN1B, CEBPB, CEP57, CGRRF1, CHERP, CHORDC1, CSTF1, CX3CR1, DCPH1, DHRS2, DKK1, DLK1, DNAJB1, EAPP, EIF5, ELAVL1, FCGBP, FOXJ3, GATA3, GCH1, GLOD4, H2AC8, H2AX, H2BC8,
HMGB2, HSPA1A, HSPA6, HSPA8, IDI1, IER3, IER5, IGF1R, IGFBP4, IGL, ISG20L2, ITPKB, JCHAIN, JMJD6, KRT14, KRT15, KRT17, KRT6B, KYNU, LTF, MARCKS, MARCKSL1, MB, MED17, METTL18,
MREG, MYC, NFKBIA, NGDN, NKX3-1, NOL11, NOP56, NR2F2, NUP62, NXT1, OPN3, PACSIN3, PARP2, PCLAF, PCNA, PHF20, PLK1, PLPP3, PNP, POLE2, POLG2, POP4, PRP4K, PRSS23, PSMC6,
PTGER4, PTRH2, PTX3, RAE1, RASSF2, RNMT, RNPS1, RPL36AL, RPP38, S100P, SAP30, SCAND1, SERPINB5, SFN, SLC2A1, SNRPB2, SNX5, SORL1, SOX4, SPRY2, TACSTD2, TBP, TFAP2C, TFB2M, TFF1,
TIMM9, TOB1, TOB2, TSKU, TSPYL5, TXLNA, UBE2C, USP7, VGLL4, XBP1, YWHAE, ZFP36L1, ZFP36L2, ZIC1
